geldanamycin-1228
Homo sapiens, Harmonizome dataset CMAP Signatures of Differentially Expressed Genes for Small Molecules

Set type: small molecule perturbation
Association: gene-small molecule associations by differential expression of gene following small molecule perturbation
Measurement: gene expression by microarray

Increased expression (100):
AGR2, AHSA1, AKR1C4, ARHGAP11A, ARHGAP35, ARHGEF38, BAG3, CA5B, CACYBP, CCN2, CD40, CD55, CEP164, CFAP69, CHMP6, CHORDC1, COL7A1, COX4I1, CPEB1, CPS1, CTH, CYP27A1, DHRS9, DIDO1, DMBT1,
DNAJA1, DNAJB1, DNAJB4, DNAJC3, DUSP1, EDRF1, EGF, EPM2A, ESRRG, FKBP4, FZR1, GABARAPL1, GGT1, GPM6A, H2AC14, HERPUD1, HSP90B1, HSPA1A, HSPA4L, HSPA5, HSPA6, HSPB1, HSPB8, HSPE1, HSPH1,
HYOU1, IL7R, KSR1, MANF, MDM2, MMP16, MPDZ, N4BP2L1, NACA, NAP1L2, NCAPH2, NEAT1, NF1, NPR3, NR4A2, OXTR, P4HA2, PDIA4, PDZD2, PENK, PGAP1, PHF7, PTGES2, PTHLH, RETN,
RGS14, RGS4, RTEL1, SAT1, SDF2L1, SEMA3B, SEMA5A, SERHL2, SERPINH1, SLC24A1, SLC7A11, SLC7A8, SORBS1, STIP1, SZT2, TFDP2, TMEM50B, TMPRSS15, TRABD, TRIM2, TUBGCP3, WDR33, ZC3HAV1, ZNF277, ZSCAN26

Decreased expression (98):
ACD, AEN, AHDC1, ALG12, ANKRD36B, APLP1, ARHGEF28, ARMC6, BMP4, C10orf88, C1orf105, CABYR, CARD8, CDKN1A, CENPT, CFAP44, CNP, COBL, CSNK2A2, CSTF3, CTSF, CYP1A1, DCAF4, DDX54, DEPTOR,
DPY19L2P2, DTL, E2F8, EEIG1, EFNA3, ELP6, ERMAP, ESRP2, EXO1, EYA4, FAM53C, FANCE, FHOD1, GBX2, GMEB1, GPR19, GRAMD2B, HOXC13, HPS6, HSD17B8, IER2, IL17RA, IL32, ISYNA1, JUNB,
KCNMB3, KDM3A, KIZ, LMBR1L, MFSD12, MMP9, MPP3, MTERF4, NACC2, NHERF1, NOL12, NR1H3, NRTN, OVGP1, P2RY2, PAQR6, PCSK7, PELP1, PGCKA1, PHLDA3, PRKCD, PRR14L, PRR15L, PSKH1, RASSF8,
RGS20, SCUBE3, SEC61A2, SETD1B, SLC36A1, SMPDL3B, SPATA2L, SPEG, SPSB1, TBC1D8B, TEDC2, TERF2, TINAGL1, TIPARP, TMEM40, TNRC6B, TRNAU1AP, USP18, USP27X, VEGFA, ZNF143, ZNF282, ZNF324
